noretynodrel-1860
Homo sapiens, Enrichr library Old CMAP

Set type: genes differentially expressed after treatment with a drug or compound
Resource: http://www.broadinstitute.org/cmap/

Up-regulated or higher (100):
MARCHF3 ABHD2 ACACB ACRV1 AK1 ALAD ALDH6A1 AMFR ANKFY1 AP2A2 ATP5F1C B4GALT4 BEGAIN BMP2 BTBD7 CDR2L CMC4 CRYL1 CSF2RA DGAT1 DNAJA4 DNAJB5 DOCK4 DSC3 DUSP4
DYNC2LI1 ECE1 EDNRA EGR3 EPHA4 ETV1 ETV4 FAM3A FTH1 GPR19 H2AX HCFC1R1 HIGD2A ICOSLG ID3 IFI44 IFIT5 KMT2A KYNU LPAR1 LSM14B MARK4 METTL5 MOB3B MSL3
MT1F MT1G MT1HL1 MT1X MT2A MVD MYO1B MYOF NDRG2 NPEPL1 NR4A1 NR4A3 NUMB OASL PAPPA2 PCIF1 PDGFA PEG3 PGGT1B PKD1 PMFBP1 PPP1R16B RAB11B REC8 RNFT1
RPL35A RUBCN SCAND2P SHARPIN SIGLEC7 SIGLEC9 SIK2 SIRT5 SLC67A1-AS SLCO2A1 SOX4 STK11 TFDP2 THBS1 TNFRSF12A TPM1 TUBB2A UBA7 VAMP5 VDR WSCD1 ZBTB40 ZFTRAF1 ZHX3 ZNF277

Down-regulated or lower (100):
ABCC4 ACYP2 AIRIM ANKRD55 ANXA3 ASTE1 BBC3 BMAL2 C1GALT1 C3 CHST12 CISH CUL9 CX3CR1 DEPDC1 DEXI DKK2 DRG2 DUSP8 ENTPD6 ERAL1 EXOC2 FAM86B1 FANCF FBRS
FHL3 FKBPL FLT3 FOSB GPR85 GTF3C4 H2BC4 HERC6 HRAS IFNAR1 IFT81 ITGB7 LMNB1 MACF1 MBTPS2 MCMBP MDM4 METTL8 MKLN1 MTERF1 MYO1E N4BP2L2-IT2 NFE2 NIP7 NME6
NOL6 NTHL1 OR7E47P P2RX7 PAFAH1B2 PDZD7 PIK3R5 PIM1 PLPPR2 POGLUT1 POP1 PRR7 RASSF1 RCC1L REEP4 RPGR RPL39L RRP9 S1PR4 SERPINE2 SLC27A5 SLC39A7 SNHG20 STIMATE TAF15
TEC THBS4 TMA16 TMEM177 TMEM242 TMOD3 TRAF1 TRAPPC14 TRIM25 TRIM9 TUBA3C UBIAD1 UBQLN4 URB2 USP6 WT1-AS ZDHHC11 ZHX2 ZMYM3 ZNF223 ZNF23 ZNF37BP ZNF629 ZNF862 ZNHIT2
